CPC006 HT29 6H-bo2 (inhibits rad51)-40.0
Homo sapiens, Enrichr library LINCS L1000 Chem Pert

Set type: genes differentially expressed after treatment with a drug or compound
Resource: https://clue.io/

Up-regulated or higher (41):
- AASS (aminoadipate-semialdehyde synthase)
- ACTG1 (actin gamma 1)
- ADH5 (alcohol dehydrogenase 5 (class III), chi polypeptide)
- ALDOB (aldolase, fructose-bisphosphate B)
- AMZ2 (archaelysin family metallopeptidase 2)
- B3GALT1 (beta-1,3-galactosyltransferase 1)
- BATF (basic leucine zipper ATF-like transcription factor)
- BLTP1 (bridge-like lipid transfer protein family member 1)
- BNC2 (basonuclin zinc finger protein 2)
- BSPRY (B-box and SPRY domain containing)
- C5 (complement C5)
- C6orf62 (chromosome 6 open reading frame 62)
- CACYBP (calcyclin binding protein)
- CAPZA2 (capping actin protein of muscle Z-line subunit alpha 2)
- CDC40 (cell division cycle 40)
- CDH3 (cadherin 3)
- CDHR1 (cadherin related family member 1)
- CENPC (centromere protein C)
- DDX18 (DEAD-box helicase 18)
- DICER1 (dicer 1, ribonuclease III)
- DSG2 (desmoglein 2)
- DTL (denticleless E3 ubiquitin protein ligase adapter)
- EML3 (EMAP like 3)
- EPOR (erythropoietin receptor)
- ERGIC3 (ERGIC and golgi 3)
- ERLIN1 (ER lipid raft associated 1)
- FN1 (fibronectin 1)
- HSP90B1 (heat shock protein 90 beta family member 1)
- HSPH1 (heat shock protein family H (Hsp110) member 1)
- IGHM (immunoglobulin heavy constant mu)
- MELK (maternal embryonic leucine zipper kinase)
- NAXD (NAD(P)HX dehydratase)
- NOTCH1 (notch receptor 1)
- NREP (neuronal regeneration related protein)
- PHGDH (phosphoglycerate dehydrogenase)
- PTK2B (protein tyrosine kinase 2 beta)
- RITA1 (RBPJ interacting and tubulin associated 1)
- SH3BP5 (SH3 domain binding protein 5)
- SMC1A (structural maintenance of chromosomes 1A)
- TMEM258 (transmembrane protein 258)
- ZNF586 (zinc finger protein 586)

Down-regulated or lower (28):
- DDX3X (DEAD-box helicase 3 X-linked)
- TALDO1 (transaldolase 1)
- AURKA (aurora kinase A)
- ALDOA (aldolase, fructose-bisphosphate A)
- NOS3 (nitric oxide synthase 3)
- RECK (reversion inducing cysteine rich protein with kazal motifs)
- DDB2 (damage specific DNA binding protein 2)
- NRP1 (neuropilin 1)
- ADGRG1 (adhesion G protein-coupled receptor G1)
- NR1H2 (nuclear receptor subfamily 1 group H member 2)
- YRDC (yrdC N6-threonylcarbamoyltransferase domain containing)
- ABCC6 (ATP binding cassette subfamily C member 6)
- EPM2A (EPM2A glucan phosphatase, laforin)
- DDX47 (DEAD-box helicase 47)
- MAPKAPK2 (MAPK activated protein kinase 2)
- PPIA (peptidylprolyl isomerase A)
- HESX1 (HESX homeobox 1)
- PPFIBP2 (PPFIB scaffold protein 2)
- TP53BP1 (tumor protein p53 binding protein 1)
- AMDHD2 (amidohydrolase domain containing 2)
- ATP6V1D (ATPase H+ transporting V1 subunit D)
- OAZ2 (ornithine decarboxylase antizyme 2)
- OXCT1 (3-oxoacid CoA-transferase 1)
- EGFR (epidermal growth factor receptor)
- BLOC1S1 (biogenesis of lysosomal organelles complex 1 subunit 1)
- BEX4 (brain expressed X-linked 4)
- CLEC1B (C-type lectin domain family 1 member B)
- NUS1P3 (NUS1 pseudogene 3)
